Organism: Homo sapiens
Source: Enrichr library RNAseq Automatic GEO Signatures Human
Set type: genes differentially expressed between conditions of a GEO RNA-seq study

Up-regulated or higher (250):
CYP2E1, RGN, RP11-446E24.4, SCN1A, RP11-507M3.1, CA12, ZNF677, GPR12, TMEM213, GAPDHP72, CTC-325H20.7, CHMP4C, TMT1A, CLIC2, GNAQP1, HNRNPLP2, INSYN1, FTH1P15, TMEM132E, GABRA1, ENO1P1, CTD-3148I10.9, RP11-15J10.1, PKHD1, VDR,
AC010468.1, CTDSPL, FRG2C, SCRN1, ZNF90P1, TMEM40, ASZ1, ANXA9, ZCCHC24, RSPH10B, ARPC4-TTLL3, CLEC7A, OR13E1P, AC136289.1, COL8A2, GUSBP1, AC104534.3, TREX1, PTPRT, NECAB2, MICB, GLUD1P2, LA16C-306E5.2, AL360294.1, METAP1,
MCOLN2, SLC7A3, SLC7A5, FGD3, MATN3, SPINK5, AL135745.1, COL5A2, GPR20, MTARC2, TRPM4, RPL9P7, MAP3K13, HMGB1P14, SLC7A14, SLC22A16, RAB28P5, BOK, SLC25A14P1, PKIB, GP6, CDH2, TTYH1, SCG2, FABP7,
BEST1, RP11-302B13.5, AL161905.1, CALCB, MBL1P, ERCC4, ULK4P1, TPI1P1, TGM1, SLC7A6, PPARGC1A, TLCD2, NIBAN1, SRGAP3, SLCO2A1, FAM231D, TICAM2, PCDHA2, OPN3, FAM89A, RCAN3, NAT16, APOM, COMMD3-BMI1, ZNF354C,
SPMIP8, BMP3, ITGA9, MT1G, ZBED10P, LAYN, SYT9, LL0XNC01-16G2.1, NFATC1, SNORC, INO80B-WBP1, PPP1R3G, RPL41P2, FGD2, SHANK3, GET1P1, FBN2, AOX2P, ZIM3, MXRA8, MMP19, IFI35, RP11-603J24.9, RP11-209M4.1, AC008810.1,
SV2B, ARL5C, CYP2C8, NUS1P1, H3P16, LRRC34, RP3-382I10.7, ACSL1, NPM1P40, SPDYE6, HLF, ABCA17P, TGFB1I1, MST1P2, FBXL8, OR2A20P, TRIM6, FAM186A, YWHAQP5, FGFR3, FGFRL1, VSIG1, PLGLB1, HMGN2P3, ZCCHC18,
CRHR1, RMI2, BHMT, APOO, CRX, NLRP3P1, AL513122.1, PPARA, RPL21P119, SLC9B1, FSD2, PDLIM1, HTR5A, FBXO32, TMEM105, AC144530.1, GCNT3, RP11-349N19.2, RNASE4, MT1E, UPK3BL1, KCNK17, TRABD2A, MAN1C1, RP11-624J6.2,
RPL37P6, LGALS4, AC012512.1, NCAM2, ESRRB, SYTL3, RPL3P2, MT1F, C1orf94, KCNE3, KLHL29, IRX2, COL12A1, TVP23C-CDRT4, PLEKHN1, RAB40B, RPS11P5, CREG2, KLHL2P1, FAM181B, TLR5, ALPK1, ALPP, RANP1, PRDX3P1,
TUBBP5, PCDHGA8, CACNG4, PRORSD1P, CDYL2, ANKHD1-EIF4EBP3, IRAK4, GNLY, GUSBP9, CEACAM5, SYT11, HRH1, HSP90B2P, IL1RAP, RP11-124L9.6, SGCD, HSPA8P5, TEK, APOL1, TRIM34, POU2F3, ADAM8, UBASH3B, RNF182, RIPOR2,
RPL29P25, TMX2-CTNND1, MTND4P30, LRATD2, TLDC2, HTR1B, ASNS, MYO15A, NTF3, CCDC9B, MT1X, S100A16, RP11-64C12.3, PABPC1P11, PPIAP22, ZNF229, ACSM1, TMC8, RP11-475I24.9, EMILIN3, HNMT, ARMCX7P, KMO, SYS1-DBNDD2, PHACTR3

Down-regulated or lower (250):
DPEP3, TNFSF13B, ANP32B, HNRNPD, PTH2R, ATRX, ZNF506, DNAJC15, NDE1P2, IQCN, ITIH4, CH507-236L23.2, ZNF501, CBX4, POTEF, TMED7-TICAM2, TRA2A, SLC24A1, LRRC4C, ZNF837, EIF4A1P10, ZNF829, VIL1, IQUB, CDH6,
MEF2B, ESRRAP2, MKRN2OS, ZNF628, ENPP2, RPS2P48, AC078899.3, FSIP2, SMG1P2, ZFP42, BBOF1, PPP1R3C, WDR31, RP11-793H13.10, CTXN1, MRPS34, MSTO2P, CDK3, AC009487.6, NIPBL, SHISA3, CCDC124, RPS7P11, F2RL2, TPGS1,
ZNF568, PWP2, NBPF20, SLITRK1, PCDHA13, RP11-140L24.4, CNBD2, ANKRD34A, AGA, DCST2, HEY2, ARID4A, NME1-NME2, ULK4P3, WDR72, MTND1P23, DMRT2, PUS7, HAS2, WASH7P, RP11-497H16.5, TMEM184A, ANO1, ART4, HIC1,
CCSER1, SLC18A1, AC243687.1, AGAP5, PCDHB15, PALM2AKAP2, IGLV5-52, ZNF737, PDZD9, ADAM20P1, TERF1P5, H2AC14, CYTL1, PTPRVP, KCNC3, BMS1P15, CA9, LMCD1, H3C11, RP11-439M15.1, PCDHGB7, ZNF788P, FGF14, ACP5, RP11-311P8.2,
AP003419.11, CHKB-CPT1B, ENDOG, RMI1, IGFBP3, SYNJ1, ZNF311, HRH4, TCEAL5, UFSP1, COLEC11, FDXR, IL3RA, CATSPER4, RP11-134F2.8, NAALADL1, ESPNL, RP11-520B13.8, MEIOB, SIPA1, ST13, IZUMO4, PLA2G2D, CABYR, ATF6B,
FBLN5, RP11-307N16.6, SLC9A4, DYNC2I1, UTF1, ANKRD18A, CAVIN3, ABCA10, HEATR5B, TSSK6, RP11-958N24.2, SERPINH1P1, NEDD8-MDP1, KCNK7, CXCL12, CH17-39B16.1, ULK4P2, PTP4A1, RP4-669L17.8, RP11-646I6.3, CTSW, IQCJ-SCHIP1, RP11-478C6.6, NUTM2E, PON1,
GUCA1A, SACK1E, CTSLP2, VN1R82P, H4C13, CH17-258A22.4, RP11-644F5.10, CDRT4, POTEI, GJB7, RP5-1022E24.6, ZNF454, PCDHGB4, NIPSNAP3B, PURA, SLX1B, AL354828.2, LIME1, ABC14-864958H18.2, RP11-903H12.5, ZFP28, AKAP19, GDPD3, ZNF732, MANBAL,
RP11-159D12.5, PLA2G4C, EPS8L1, CTD-3214H19.4, ELMO3, POU3F4, ZNF841, HSPB9, DHX33, MYH14, FUS, CCDC81, PRTG, AC060834.2, SMIM8, H2AC16, PHETA2, PAG1, TULP1, ZNF595, FOXO6, NEXMIF, AKT1S1, FHL3, CHD2,
MZT2B, CTD-2554C21.2, RP11-723O4.6, PRR14, ARRDC3, APLNR, CYP2D6, ZBTB45P1, HMGN2P5, GTF2IRD2B, RP3-405J10.5, TRIM61, RP11-566K11.2, PPAN-P2RY11, RP11-75L1.2, FAM50B, ARMC12, RP11-366M4.11, CH507-338C24.2, STAG3L1, TMSB4X, MT-ND5, PPTC7, ALAD, MT-ATP8,
TUSC2, SPTBN5, AC093642.5, BOLA2P2, AGAP13P, SIT1, C6orf163, LEKR1, AMT, KLK7, RGR, MEI1, C11orf65, PCDH11X, TUBBP1, RNASE10, RP11-729L2.2, CFAP44, RD3, AC243587.1, SYMPK, NPIPA5, ERVFRD-1, SEC63, RP11-196G11.1

Gene set: Pseudouridylation Trna-Derived Steers Polysome-Seq GSE101485 1
Study: GSE101485
